Gene list: BA-06-RE84_10uM
Species: Homo sapiens
Database: Harmonizome dataset NIBR DRUG-seq U2OS MoA Box Gene Expression Profiles
Description: Dose=10uM, 2-Oxo-1-phenacyl-4-[4-(thiophene-2-carbonyl)piperazin-1-yl]quinoline-3-carbonitrile, Macrophage Migration Inhibitory Factor (MIF) Inhibitors targeting MIF (Novartis, 21081936)
Link: https://pubchem.ncbi.nlm.nih.gov/compound/21081936
Set type: drug perturbation
Association: gene-drug perturbation associations by differential expression of gene following drug perturbation
Measurement: gene expression by RNA-seq

Increased expression (10):
SEC61A1 RPS15 ENAM VPS28 UBC TRIM49D2 LMNA RPS5 MYL6 CST3

Decreased expression (19):
- FAM3C (FAM3 metabolism regulating signaling molecule C)
- RPRD2 (regulation of nuclear pre-mRNA domain containing 2)
- SMARCAD1 (SNF2 related chromatin remodeling ATPase with DExD box 1)
- MIMS1 (mitochondrial inner membrane structural 1)
- XRCC5 (X-ray repair cross complementing 5)
- MAFF (MAF bZIP transcription factor F)
- GTF2E2 (general transcription factor IIE subunit 2)
- PUM1 (pumilio RNA binding family member 1)
- FURIN (furin, paired basic amino acid cleaving enzyme)
- SIRAL2 (SIR2 antiphage like 2)
- RBM4B (RNA binding motif protein 4B)
- GPSM3 (G protein signaling modulator 3)
- COLEC12 (collectin subfamily member 12)
- ZNF331 (zinc finger protein 331)
- EXOSC3 (exosome component 3)
- COASY (Coenzyme A synthase)
- MAP3K14 (mitogen-activated protein kinase kinase kinase 14)
- GINS4 (GINS complex subunit 4)
- THAP6 (THAP domain containing 6)
